# Genes Up-Regulated In Expression In The Heart Of Mice Inducibly Expressing Celf1 For 12 H GSE56185

Organism: Mus musculus
Source: Enrichr library HDSigDB Mouse 2021
Set type: gene signatures collected for Huntington's disease research
Resource: https://www.hdinhd.org/

Genes (209):
Erlec1, Serf2, Qrfpr, Spon2, Elp4, Septin7, Nfil3, Zcchc7, Osgin2, Ndc80, Esx1, Prdm1, Itga4, Sh3bgr, Evi2, Fabp12, Pdcd1, Skor1, Cx3cr1, Phip, Gpr34, Lipf, Papolg, Fzd3, Ndufa5,
Exo5, Dnai3, Rabgap1l, Ube2v2, Slc24a5, Eri2, Top2b, Ddx52, Ofd1, Med13, Ccnc, Mterf2, Drc8, Suz12, S100a9, Zcchc12, Pnrc2, Slitrk4, Tssk4, Myt1l, St6galnac3, Sh2d5, Ptchd1, Htr4, Fabp2,
Eloc, Sp140, Bbx, Ndufs5, Tm4sf20, Cops2, Eef1e1, Dhx40, Col5a3, Actl7a, Tmx3, Ufm1, Eif1, Cela2a, Omd, Tgs1, Tatdn1, Gata1, Mmd2, Fabp7, Gypa, Rab23, Aunip, Myh3, Nemf,
Angpt1, Nkapd1, Ugp2, Hpgds, Rfk, Il18, Nccrp1, Adamts4, Ezh2, Rfesd, Carnmt1, Inpp4b, Nipal4, Lalba, Zup1, Fbn1, Ccdc18, Adam32, Esf1, Guf1, Gabra3, Npas2, Kbtbd3, Tnfrsf11b, Uqcrb,
Wdr44, F8, Rnf139, Lnpep, Xpo1, Naa15, Hint3, Cd247, Ranbp2, Ush2a, Tmem125, Pdcd10, Il15, Mmp14, Hook3, Rbis, Sytl2, Tmem161b, Dcun1d1, Ppil4, Diras1, Tubb3, Tmx1, Tert, Uba6,
Ccr2, Rab11a, Haao, Rbbp8, Gpr22, Cul3, Far1, Etfrf1, Rgs18, Nop58, Ptges3, Gpha2, Rps27, Irx6, Slc22a8, Cyria, Memo1, Mitd1, Sox11, G2e3, Lcp2, Nexn, Sh3bgrl, Tomm7, Psd2,
Amer1, Cbx1, Cept1, Cmc1, Colq, Mcts1, Ube3a, Cox7b, Xcr1, Slc25a40, Gmnn, Sugct, Ddx60, Strbp, Hltf, Pcdhb16, Atrx, Fam111a, Ccdc88a, Eif5, Arhgap19, Gng11, Sycp2, Pik3c2a, Tfrc,
Mmp9, Far2, Celf1, Arhgap5, Havcr2, Polr2k, Akap14, Slc41a3, Saxo2, Zfhx4, Atg3, Lyrm7, Paip2, Glipr1l2, Cox20, Srgap3, Clmp, Cr2, Ccdc190, Ogn, Mga, Cfhr1, Eomes, Ap3s1, Sarnp,
Nae1, Trim9, Lrrcc1, Tlr7, Atp7b, Gm773, Wsb1, Mettl14, Ptpn4

Study: GSE56185
